GSE227891 2 V 3 ETHANOL MOUSE
Mus musculus, Enrichr library RummaGEO DrugPerturbations 2025

Study: GSE227891
Set type: genes differentially expressed after treatment with a drug or compound
Resource: https://rummageo.com/

Up-regulated or higher (435):
Tmem86a, Abcd2, Tmem132a, Nxph1, Ddx28, Ttc3, Amz2, Atg2b, Gaa, Spred1, Id2, Pnma8b, Pcyox1, Spast, Tmem19, Insl3, Zkscan17, Susd4, Atg12, Dennd1a, Uhrf2, Calhm5, Stard10, Kcnab1, Cd1d1,
Pdgfd, Ttc23, Crispld2, Crlf1, Ostm1, Mrpl34, Pcbp2, Gpr108, Ednrb, Astn1, Gxylt1, Dpagt1, Ahcyl2, Pros1, Nptxr, Vkorc1l1, Pcdhga4, Hgsnat, Yap1, Ptpru, Heca, Ccni, Akap10, Dbp, Phlda3,
Dok3, Trim32, Rnf38, Ei24, Ccpg1, Cdh2, Fgf17, Bace1, Ciz1, Slc45a2, Kdm5b, Rgl1, Edil3, Mdm2, Marchf2, Pdzrn3, Ezh1, Lrig1, Arrdc3, Psme4, Gls, Crkl, Ndrg4, Rps27a, Dzip1,
Idua, Whrn, Slc16a6, Crot, Slc6a8, Slc43a2, Cmtm6, Acsl6, Hook2, Btg1, Camk2n1, Elk3, Enpp5, Lrrc28, Ppib, Lrrc58, Gadd45a, Acaa2, Stradb, Col4a5, Unc119, Txnip, Arl6ip1, Exd2, Fam234a,
Arap2, Scn7a, Txndc16, Fbxo32, Pced1b, Ctsf, Diras2, Zdhhc24, Zbtb41, Arhgap12, Lrp5, Mb21d2, Nr2c2, Mfge8, Ano3, Ttc33, Scarb2, Maml3, Pld3, Tkfc, Dstyk, Alg2, Gpr153, Lratd1, Susd6,
Fam234b, Ppp2r2c, Cpq, Klhl22, Pkia, Polr3gl, Dusp11, Plxdc2, Ppp2r5c, Tmem132b, Syn1, Ogt, Ifngr1, Maco1, Ypel2, Ero1b, Podxl2, Lgmn, Rarres1, Gpr75, Rhoq, Nrp1, Phf3, Edrf1, Unc5c,
Tusc3, Cryz, Pcmtd1, Pogk, Epdr1, Lpin2, Npc1, Gna12, Nr1d2, Svip, Ndrg3, Bhlhe40, Procr, Clip4, Pkd2, Col4a6, Elac1, Retreg2, Pon2, Cbfb, Sesn3, Mafa, Wdr55, Pik3ip1, Slc38a2,
Ephx1, Rgs9, B4galnt1, Bbs4, Pamr1, Slc17a5, Esd, Cd226, Pigs, AU040320, Slc24a2, Tmem18, Tlcd1, Gramd2b, Hdac6, Ercc5, Gdpgp1, Mink1, Zfand6, Slc68a1, Supt4a, Tmc6, Dhrs7, Snx14, Dexi,
Ptdss1, Mdga1, Tmem50a, Camk2b, Nicn1, Gprasp2, Sack1g, Slc25a18, Itgb8, Sesn1, Glg1, Bmi1, Bcl6, Scn3b, Snx9, Tmcc2, Antxr1, Mapk8ip1, Cadm2, Gm2a, Ttll2, Igsf8, Pan3, Fxr1, Gria3,
Cntn1, Psap, SLX1A, Yeats4, Sparcl1, Cadps2, Ank2, Raver2, Efr3b, Mysm1, Tgif1, Rad51d, Pcmtd2, Jmy, Reps1, Ggta1, Ypel4, Ano6, Smim13, Sort1, Lrrc1, Tbc1d14, ZNF3, Slc6a6, Hdac11,
Fgfr1op2, Tktl1, Pnrc1, Cib2, Gpbp1l1, Kiz, Derl2, Gclc, Spart, Cyria, Lox, C1galt1, Nwd1, Insr, Pctp, Myo5a, Sorl1, Edem2, Camk1d, Aplp1, Lynx1, Dnajc28, Mogs, Slc38a3, Trp53inp1,
Reps2, Tmem219, FTL, Caskin1, Fmn2, Fkbp14, Srxn1, Rtn3, Lvrn, Efr3a, Wasl, Bcan, Impact, Rai2, Oga, Syngr1, Tcp11l2, Cercam, Prkab1, Sod1, Ext2, Prrx1, Psen1, Prxl2c, Erp44,
Fkbp9, Zc3h6, Dusp15, Gclm, Tmem255a, Ncan, Tmem47, ZNF644, Os9, Ccng1, Eif2ak3, Tmem43, Mgst1, Atp8a1, Pigv, Npr2, B4galt7, Arl14ep, Rnf217, Fzd1, Arhgap35, Slc31a2, Ddit3, Mbtps1, Sord,
Dnajb13, Espn, Slc30a4, Dennd5a, Tshz3, Papolg, Abhd13, Entpd5, Traf4, Slc16a9, Mier1, Rnf130, Stom, Slc3a2, Rftn2, Lpin1, Hapln4, Pygb, Ppt1, Usp3, Tsc22d1, Atf5, Adat2, Bmpr2, Ip6k1,
Agpat4, Itfg1, Tgfb2, Ppm1l, Slc2a1, Bnip3, Ptbp2, Zscan29, Kif1b, Adnp2, Ulk2, Stim1, Ap5m1, Arsa, Tmem106c, Trpm4, Selenoi, Gpnmb, Herpud1, Nfasc, Bbx, Acap2, Osbpl8, Ppp3ca, Gfra1,
Nr1d1, Tmem38a, Eogt, Slc5a3, Pltp, Glrb, Clstn1, Ddx43, Xpo1, Nrxn2, Garem1, Tcn2, P2rx4, Tjp3, Ank, Ptgr3, Cep19, Qser1, H1f0, Fbxo31, Slc9d1, Tmem127, Adcy2, Glb1, Slc48a1,
Ccdc163, Hexb, Dennd11, Gmnn, Dapk1, Chpt1, Magi2, Golm2, Tmod2, Sesn2, Pten, Ctdsp2, Kdm6a, Rundc3a, Cnppd1, Fchsd2, Sec61a1, Tceanc, Kdelr1, Zfp365, Idnk, Agbl3, Ptcd1, Ccser2, Klhl26,
Glipr1, Nr3c1, Man2b1, Atrnl1, Snrnp48, Matn2, Reep1, Sel1l, Slc37a3, Slc25a12

Down-regulated or lower (578):
Mad2l1, Fbl, Fus, Ebna1bp2, Lrrc42, Ndufa9, Cdk4, Parp3, Arsi, Hc, Timm50, Tacc3, Lonp2, Cttn, Vcp, Prpf3, Dna2, Adm, Plcd4, Kifbp, Tnfaip1, Cotl1, Anp32a, Slc43a3, Srrt,
Akr1a1, Atp6v0c, Wdr62, Mcm10, Igfbp5, Ssr2, Dpp7, Klhdc7a, Tcof1, Anln, Arhgap22, Maff, Mtch1, Cox7b, Crppa, Pak4, Tmed1, Selenoh, Kctd10, Casq1, Ak3, Ldlr, Psmb10, Cct8, Ywhaz,
Ranbp1, Eif4a1, Pdpn, Mcm8, Higd1a, Proser2, Etfb, Ppme1, Cavin1, Ltv1, Nagk, Snrnp70, Ppp1ca, Rab1b, Crygs, Mrpl57, Spaca5, Nkd1, Cnn1, Serf2, Tomm40, Prmt1, Nectin2, S100a16, Lasp1,
Rgs16, Sfpq, Elob, Rin1, Syde1, Necab2, Pcna, Vps52, Emc8, Ndufb7, Tuba1a, Mrpl17, Ube2s, Usp5, Ganab, Uhrf1, Hspa9, Snap47, Tagln2, Patj, Fgd3, Lamtor1, Pea15a, Fkbp1a, Plk1,
Mdh2, Hemk2, Hnrnpa3, Bms1, Umps, Slc34a2, Ube2n, Dnph1, Myh11, Puf60, Prmt7, Cnn3, Flii, Cox4i1, Srcap, Pebp1, Irag1, Speg, Lsm8, Rhoj, Fip1l1, Immt, Tchh, Cct3, Prune2,
Rras2, Plac9, Foxd3, Cldn24, Smarca4, Triobp, Nop56, Cct6a, Srsf1, Nup93, Fignl1, Nes, Pkmyt1, Ipo9, Gtf2f1, Tpi1, Klhl6, Stard4, Anxa2, Cep41, Ralb, Aurkaip1, Alg8, Uqcrq, Fkbp8,
Sorbs3, Vapa, Nmt1, Gps1, Fdft1, Anp32b, Pex19, Igfbpl1, Ddx39a, Yif1b, Tagln, Cplx2, Pcdha3, Ddx23, Lrrc59, SI, Smarcd3, Txn2, Xylt1, Tmsb10, Slc10a3, Cox6c, Nexn, Sap18, Cyb5r3,
Rcan2, Eef1e1, U2af1, Lig1, Ctnna1, Mcm7, Dhrs1, Cltb, Eif3b, Ccnd1, Rangap1, Nkx6-3, Ulbp1, H2az2, Rgs8, Calm3, Tpm2, Babam2, Pdlim7, Pa2g4, Atp5f1b, Fbxw8, Fscn1, Mthfr, Ehd2,
Tom1, Abcf1, Arcn1, Pcp4l1, Prc1, Mtch2, Pde1a, Spatc1l, Septin11, Commd10, Hnrnpk, Prdx3, Med28, Comt, Stmn1, Ywhae, Ftsj3, Riok1, Ccar1, Pclaf, Tmpo, Kat2b, Tmem223, Zrsr2, Acan,
Pole3, Cstf2, Kif2c, Majin, Pfn1, Ilk, Aif1l, Etf1, Rasgrp3, Bub1, Larp7, Snx17, Clic1, Ddx24, Arpc2, Tpm3, Mcm3, Sh3bp5l, Eif2s1, Syt13, Nuf2, Actr3, Arf3, Ablim1, Nop58,
Capns1, Atp5pf, Pdlim2, Zmym3, Tpm1, Mcm5, Myc, Nifk, Spag7, Nrm, Dnaaf5, Mrpl54, Tent5b, Acot7, Hdgf, Nuak2, Anapc15, Chtop, Ddx39b, Cavin3, Psmd13, Mvk, Adamts1, Tceal8, Pprc1,
Rassf2, Aldh7a1, Gdi1, Anxa5, Eml4, Ccl2, Psme3, Azin1, Ctps1, Plin4, Cstb, Psmc4, Dnmt1, KIF4A, F2r, Nek6, Rcc2, Crnkl1, Nid2, Eif6, Rab5c, Vcl, G3bp1, Phgdh, Bpnt1,
Prpf8, Tomm6, Col18a1, Suclg1, Ap1s1, Sorbs1, Ehd1, Actr1a, Timm17a, Capn6, Dhps, Tpm4, Esco2, Hnrnpab, Cks1b, Rnft2, Rrs1, Akap5, Ncapd2, Atp5mc3, Slc25a10, Ddx46, Ppa1, Gpatch4, Acad9,
Pepd, Psmb6, Tln1, Npr3, Acin1, Hsd17b4, Dhx9, Ccne2, Spata33, Mcrip2, Rrm1, Cryab, Eif4g1, Coro1c, Mdc1, Smc3, Aurka, Hnrnpm, Poldip3, Mrps6, Mrpl41, Nuak1, Lgals1, Hnrnpa1, Gar1,
Sh3rf1, Septin9, Adh5, Kpna2, Myef2, Ppm1g, Mmachc, Smyd2, Fam98a, Cald1, Ewsr1, Parpbp, Ppia, Oxct1, Anxa6, S100a11, Shmt1, Pitpna, Lmnb1, Psmb7, Pkm, Afap1l2, Tuba1b, Cplx3, Sae1,
Pum3, Hnrnpd, Ckap5, Naaladl1, Atp6ap1, Hspa8, Luc7l, Pxmp2, Parva, Tec, Smtn, Kpnb1, Ybx3, Ssc5d, Foxm1, Actb, Mpv17l2, Micos10, Trp53, Arl2, Palld, Nsun2, Pno1, Mcm2, Fam43a,
Mrpl58, Get3, Dhx37, Top2a, Gars1, Prss48, Mthfd1, Atp2b4, Eapp, Msra, Tmem147, Hcfc1r1, Pfdn1, Cfap45, Dda1, Brca1, Xab2, Ift43, Srsf3, Mta2, Pspc1, Myh9, Ndufb8, Tnfrsf12a, Imp4,
Actn1, Lmna, Wdr1, Bex3, M6pr, Rnf4, Rps28, Kcne5, Kctd17, Pgam1, Ndufa2, Sf3b4, Mrpl39, Mapre1, Myl9, Acox1, Msto1, Ccnd3, Tceal9, Ate1, Pmpca, Cobl, Cyc1, Sf1, Tceal5,
Mlf2, Ndufa13, Anp32e, Actg1, Mov10, Cfl1, Tgfb1i1, Tubb6, Fam217b, Topbp1, Dhcr24, Slco1c1, Msmp, Eif5a, Zswim1, Taf15, Rnd1, Uchl3, Eef1g, Rnh1, Capza1, Smarcc1, Palm3, Slc25a3, Khdrbs1,
Fdps, Adcy1, Hopx, Rad51, Akt2, Cox6a1, Hspa4, Tkt, Hirip3, Samhd1, Atp6v0a2, Myl6, Arf1, Crip2, Clba1, Ezr, Mapk7, Mvp, Cdc42ep1, Tdg, Ik, Intu, Mrpl46, Cenpe, Mettl22,
Wdr81, Orc6, Arpc4, Anxa3, Cnn2, Akip1, Plcxd1, Tsr2, Lmod1, Pmf1, Nsfl1c, Tinagl1, Stip1, Thyn1, Sema7a, Neil3, Rrm2, Pwwp3b, Atf6b, Idh2, Nmnat3, Cdca5, Atat1, Opa3, Slc18a1,
Thbs1, Snrpd1, Fads2, Epb41l2, Hsd17b7, Sass6, Zc3h13, Amotl2, Prdx5, Pik3cb, Cdk11b, Asf1b, Ipo4, Arln, Mki67, Banf1, Arhgdia, Lrp2, Pttg1ip, Acta2, Camk1, Cdk16, Ddah1, Adam15, Npm3,
Mcm4, ZNF804B, Exosc10, Sf3b2, Xpo5, Pdzd11, Hnrnpa2b1, Chmp2a, Gcsh, Mcm6, Csrp1, Cxxc1, Hoxc9, Arpin, Htra2, Mtap, Atg3, Fhl2, Efemp2, Zswim8, Atp5mc1, Gapdh, Psat1, EIF2S3, Myo1c,
Farp1, Enah, Lctl
